Organism: Homo sapiens
Source: Enrichr library LINCS L1000 Chem Pert Consensus Sigs
Set type: genes differentially expressed after treatment with a drug or compound
Resource: https://maayanlab.cloud/sigcom-lincs/#/Download

Up-regulated or higher (248):
ABCC4, ACSF2, AEBP1, AHR, AKR1B10, AKR1C1, AKR1C2, ALDH1A3, AMD1, ANP32B, ANXA1, APOD, AQP3, AREG, ARG1, ARPP19, ATF3, ATF5, AZIN1, BAALC, BCL2A1, BPHL, BRD2, BRINP3, BTG1,
BTG3, BUB3, C7, CACYBP, CADM1, CALML5, CASP7, CAST, CCKBR, CCNE2, CCNG1, CD1C, CD1E, CD48, CD52, CD79A, CD99, CDC42, CENPN, CFH, CHL1, CHMP6, CIAO3, CKS2, CLIC5,
COL14A1, COL17A1, COMP, CRIP1, CRKL, CSGALNACT1, CSRP2, CSTA, CXCL8, CYBA, CYP1B1, CYTIP, CYTL1, DAXX, DBF4, DBR1, DCK, DDX39A, DEGS1, DLX2, DNAJC9, DSG3, EAF2, EED, EFEMP1,
ELF3, ELOVL4, EMP2, ENC1, ENDOD1, EREG, ESR1, ETS2, EVI2A, FAIM, FASTKD5, FBXO5, FDX1, FLG, FSCN1, G0S2, GGH, GMNN, GNG7, GOLM1, GOLT1B, GPNMB, GRAMD1C, GRB14, GREM1,
GRWD1, GTPBP8, GYPC, HOPX, HSPA8, ID3, IDI1, IER5, IGF2BP3, IL1A, IL1B, IL1RAP, IL7R, IPO13, ISG20L2, ITM2C, KATNA1, KIF23, KLF10, KLF13, KLK10, KLK11, KLK5, KLK6, KLK7,
KLK8, KPNA2, KRT13, KRT14, KRT6B, KYNU, LAMP5, LCN2, LTB, LTBP2, LY6D, LYPD1, MARCKS, MCL1, MDK, MEX3C, MGMT, MKI67, MMP9, MREG, MRPS16, MRS2, MYO1B, NAA50, NAT1,
NCK1, NDRG1, NELL2, NIP7, NLGN4X, NRN1, OAZ1, OLFM1, OPHN1, OSER1, PALLD, PARP2, PBK, PCNA, PI3, PIR, PLEKHF2, PLK1, PMEPA1, POLE3, POLR1C, POU2AF1, PRG2, PRPF4, PTGER4,
PTPRZ1, RAB11FIP1, RAB14, RAB9A, RANBP6, RBM3, RGCC, RGS20, RHCG, RHOH, RIPK4, RNF139, ROBO1, RRS1, RTN2, S100A10, S100A7, S100A8, S100A9, SAR1A, SCGB1D2, SCGB2A2, SERPINA5, SERPINB2, SFPQ,
SFRP4, SGK1, SHCBP1, SLAMF7, SMS, SNAI2, SPON1, SPRR1A, SPRR1B, SPRR2B, SPRR3, ST6GAL1, STK17A, SYBU, TBCC, TCTN2, TES, TFAP2C, THAP1, THBS1, THBS4, THUMPD1, TKT, TMEM14B, TMEM243,
TMPO, TNFAIP8, TOB1, TOPORS, TRAM1, TSKU, TSPYL1, TUBB2A, TUBB2B, TUBB3, TWF1, TXN, UBE2B, UBQLN2, UGCG, UGT2B17, USP7, WFDC2, WNT5A, WTAP, YTHDF2, YWHAB, ZFP36L2

Down-regulated or lower (245):
ABCA1 ABCG1 ACBD3 ACP5 ACTN1 ADAMTSL3 ADIPOR2 AGT AHI1 AKAP12 ALDH1A2 ANKRD10 ANXA13 APOLD1 ARHGAP5 ARID4B ARMCX3 ARMCX6 ATP10A ATP13A3 AVL9 BAZ2B BBOF1 C1QA C1QB
C2CD5 CAPN6 CAPRIN2 CCDC86 CCR1 CD163 CD200 CDK19 CEACAM1 CEMIP2 CEP170 CFB CHD9 CHMP4A CLCN3 COL1A2 COXFA4L2 CPD CREB1 CRYAB CTSE CX3CL1 CXCL10 CYP2C9 DACH1
DDAH1 DEPP1 DIXDC1 DKK1 DMXL2 DNAJA3 DST DUSP3 EHBP1 EIF4G3 ELF5 EML4 EMX2 ENO2 ENPEP ENPP1 EPCAM EPS8 ERLIN2 FADS2 FAR2 FCER1G FLT1 FNDC3B FRY
FSTL1 GALE GALNT14 GALNT3 GGA1 GMCL1 GNAS GSAP GSTA4 HELZ HGF HK1 HK2 HMOX1 HPCAL1 HYOU1 ICAM2 IDO1 IFITM1 IFITM2 IFITM3 IGFBP4 IRS2 ITGA3 ITGB4
JADE1 KAT6B KCNJ2 KCTD14 KDELR3 KDM7A KDR KMT5B KRT18 KRT7 LAIR1 LAMC1 LARP4 LDLRAD4 LDOC1 LIMCH1 LYST MACF1 MAGEA3 MAGEA4 MAGEA6 MAMLD1 MAN2A1 MAP4K4 MBNL2
MET MGP MICAL2 MID1 MLPH MS4A4A MS4A6A MSRB2 MT1G MT1H MTCL1 MTMR11 MYL6B MYO5C NES NFAT5 NFIB NID1 NNMT NPDC1 NSDHL NUP98 OSBPL10 PBX1 PBX3
PCP4 PDE10A PDE4A PDE8B PDK3 PFKM PGGHG PGM3 PHACTR2 PHLDA1 PIK3C2A PIK3R4 PLAAT3 PLAC8 PLBD1 PLCB1 PLCB4 PLEKHA5 PLIN2 PNMA2 PODXL PPARG PPP1R10 PSMF1 PTX3
PYCR1 RASSF4 RBPMS RGS4 RGS5 RHOBTB1 RNF128 RNMT ROCK2 RPS4Y1 RRBP1 RTL8C SEH1L SENP6 SERPINA1 SETD3 SHANK2 SIDT2 SLC17A3 SLC25A37 SLC5A6 SLCO1B3 SLCO4A1 SLF2 SMARCA1
SMCO4 SOX11 SOX9 SPINT2 SSX2IP STARD13 STC1 STK38L STK39 STXBP1 SUPT20H TBL1X TCIM TCTA TENM1 TFPI TGM2 TIA1 TIMM9 TLR4 TM4SF4 TMCC1 TMEM158 TMEM176A TMEM176B
TMEM47 TNFRSF10B TNKS TNS1 TPP1 TRPS1 TSPAN4 TTC17 UBR4 UQCR10 UTRN VCAM1 VEGFA VWA8 WDFY3 YES1 ZMYM4 ZNF331 ZNF638 ZNF93

Gene set: VU-0420364-1
